Organism: Homo sapiens
Source: Enrichr library LINCS L1000 Chem Pert
Set type: genes differentially expressed after treatment with a drug or compound
Resource: https://clue.io/

Up-regulated or higher (40):
ADAMTS9 AGL AK2 AKR1C1 ANKRD2 ANO10 ARID5B ATP1A1 BHMT C11orf71 CALU CCDC59 CNOT4 COPZ2 CTSD CWC25 DNAL4 EPHA3 FN3K GPC1 HLA-DOA HNF4A HOXD10 IL13RA1 KRT5
LSM14A MRPL20 NCAPD2 NOX4 NPHP4 NTRK2 NUDT7 NVL OGFRL1 PKP3 PRCP PTPN1 SQOR WASHC3 WWC2

Down-regulated or lower (104):
- ACSL5 (acyl-CoA synthetase long chain family member 5)
- AGRN (agrin)
- AMOT (angiomotin)
- AOAH (acyloxyacyl hydrolase)
- APEH (acylaminoacyl-peptide hydrolase)
- ATG12 (autophagy related 12)
- ATP2C1 (ATPase secretory pathway Ca2+ transporting 1)
- B9D1 (B9 domain containing 1)
- BAD (BCL2 associated agonist of cell death)
- BTN3A3 (butyrophilin subfamily 3 member A3)
- CACNB1 (calcium voltage-gated channel auxiliary subunit beta 1)
- CAPNS1 (calpain small subunit 1)
- CCDC91 (coiled-coil domain containing 91)
- CCL17 (C-C motif chemokine ligand 17)
- CCN4 (cellular communication network factor 4)
- CD24 (CD24 molecule)
- CD59 (CD59 molecule (CD59 blood group))
- CDC14B (cell division cycle 14B)
- CDK17 (cyclin dependent kinase 17)
- CENPE (centromere protein E)
- CFAP298 (cilia and flagella associated protein 298)
- CNOT8 (CCR4-NOT transcription complex subunit 8)
- COIL (coilin)
- COPE (coat protein complex I subunit epsilon)
- CYP2C9 (cytochrome P450 family 2 subfamily C member 9)
- CYP3A43 (cytochrome P450 family 3 subfamily A member 43)
- DAXX (death domain associated protein)
- DNAH9 (dynein axonemal heavy chain 9)
- DTNB (dystrobrevin beta)
- EIF2B3 (eukaryotic translation initiation factor 2B subunit gamma)
- ENPP1 (ectonucleotide pyrophosphatase/phosphodiesterase 1)
- ERG28 (ergosterol biosynthesis 28 homolog)
- GAR1 (GAR1 ribonucleoprotein)
- GATA2 (GATA binding protein 2)
- GH1 (growth hormone 1)
- GJD2 (gap junction protein delta 2)
- GYG2 (glycogenin 2)
- HDGFL3 (HDGF like 3)
- HLA-DRA (major histocompatibility complex, class II, DR alpha)
- HSPA8 (heat shock protein family A (Hsp70) member 8)
- IFNA2 (interferon alpha 2)
- ILK (integrin linked kinase)
- IQCH (IQ motif containing H)
- KATNA1 (katanin catalytic subunit A1)
- KCNJ5 (potassium inwardly rectifying channel subfamily J member 5)
- KCNQ1 (potassium voltage-gated channel subfamily Q member 1)
- KLHDC10 (kelch domain containing 10)
- L1CAM (L1 cell adhesion molecule)
- LGALS8 (galectin 8)
- LILRB3 (leukocyte immunoglobulin like receptor B3)
- MACROH2A1 (macroH2A.1 histone)
- MEAK7 (MTOR associated protein MEAK7)
- NOS2 (nitric oxide synthase 2)
- NPHS1 (NPHS1 adhesion molecule, nephrin)
- NPHS2 (NPHS2 stomatin family member, podocin)
- NQO2 (N-ribosyldihydronicotinamide:quinone dehydrogenase 2)
- NR2E3 (nuclear receptor subfamily 2 group E member 3)
- NRCAM (neuronal cell adhesion molecule)
- NUDCD3 (NudC domain containing 3)
- OAZ2 (ornithine decarboxylase antizyme 2)
- OTUB1 (OTU deubiquitinase, ubiquitin aldehyde binding 1)
- PAIP1 (poly(A) binding protein interacting protein 1)
- PDHX (pyruvate dehydrogenase complex component X)
- PEA15 (proliferation and apoptosis adaptor protein 15)
- PIH1D1 (PIH1 domain containing 1)
- PIK3C3 (phosphatidylinositol 3-kinase catalytic subunit type 3)
- PLSCR2 (phospholipid scramblase 2)
- POLR3F (RNA polymerase III subunit F)
- PPIB (peptidylprolyl isomerase B)
- PPID (peptidylprolyl isomerase D)
- PPP1R12B (protein phosphatase 1 regulatory subunit 12B)
- PPP1R13L (protein phosphatase 1 regulatory subunit 13 like)
- PPP1R14B (protein phosphatase 1 regulatory inhibitor subunit 14B)
- PTPN13 (protein tyrosine phosphatase non-receptor type 13)
- PTPN21 (protein tyrosine phosphatase non-receptor type 21)
- PVALB (parvalbumin)
- PVR (PVR cell adhesion molecule)
- RADX (RPA1 related single stranded DNA binding protein, X-linked)
- RIMS2 (regulating synaptic membrane exocytosis 2)
- RNASEH2A (ribonuclease H2 subunit A)
- SERPINA6 (serpin family A member 6)
- SESN1 (sestrin 1)
- SMARCC1 (SWI/SNF related BAF chromatin remodeling complex subunit C1)
- SMNDC1 (survival motor neuron domain containing 1)
- SNAPC3 (small nuclear RNA activating complex polypeptide 3)
- SQLE (squalene epoxidase)
- SRGN (serglycin)
- ST6GAL1 (ST6 beta-galactoside alpha-2,6-sialyltransferase 1)
- ST8SIA3 (ST8 alpha-N-acetyl-neuraminide alpha-2,8-sialyltransferase 3)
- SYNRG (synergin gamma)
- SYT11 (synaptotagmin 11)
- TBC1D1 (TBC1 domain family member 1)
- TCF12 (transcription factor 12)
- TNFRSF9 (TNF receptor superfamily member 9)
- TNFSF13 (TNF superfamily member 13)
- VARS1 (valyl-tRNA synthetase 1)
- YWHAE (tyrosine 3-monooxygenase/tryptophan 5-monooxygenase activation protein epsilon)
- ZNF10 (zinc finger protein 10)
- ZNF329 (zinc finger protein 329)
- ZNF443 (zinc finger protein 443)
- ZNF821 (zinc finger protein 821)
- ZNF83 (zinc finger protein 83)
- ZNF862 (zinc finger protein 862)
- ZSCAN12 (zinc finger and SCAN domain containing 12)

Set: CPC006 WSUDLCL2 6H-teniposide-1.25
